# K562 TUCIDINOSTAT 1ΜM 24H

Organism: Homo sapiens
Source: Enrichr library Sciplex Drug Perturbation Signatures 2025
Set type: genes differentially expressed after treatment with a drug or compound
Resource: https://jaspar.elixir.no/

Up-regulated or higher (499):
AAK1, ABCA3, ABCB9, ABCC5, ABHD3, ABTB2, ACER3, ACSL3, ACSL4, ACVR1, ADCY8, ADD1, ADGRL1, ADIPOR2, AFF1, ALDH1A2, ANKRD28, ANXA2, ANXA7, APPBP2, APRT, ARAP3, ARHGAP21, ARHGEF3, ARID5B,
ASAP1, ASCC3, ASXL2, ATOX1, ATP1A4, ATP2B4, ATP2C1, ATP5IF1, ATP5PB, B2M, B4GALT5, BACH2, BBS9, BCL6, BICD1, BICD2, BMP2K, BRI3BP, BRIP1, BTBD1, BTBD9, CA8, CALCOCO2, CAMKMT, CASK,
CAVIN1, CCDC91, CCNF, CD2AP, CD44, CD53, CDC42, CDK13, CDR2, CDYL, CENPL, CFAP161, CHCHD2, CHEK2, CHST11, CLCN5, CLEC16A, CLSTN1, CLTCL1, CLYBL, CNKSR3, COA1, COL26A1, COPG2, CORO2A,
COX15, CPEB4, CPPED1, CR1L, CREB1, CREB3L2, CREB5, CREM, CSNK1A1, CSTPP1, CTDSPL, CTNND1, CTSB, CUX1, CYFIP1, CYRIB, DAAM1, DDX56, DENND1A, DENND4A, DEPDC5, DHCR24, DHDDS, DHX57, DIAPH3,
DIPK1A, DIS3L2, DLG1, DNAAF9, DNAH14, DNAJA3, DNAJB6, DNAJC1, DNAJC6, DNASE1L1, DOCK2, DOCK7, DOCK8, DOCK9, DOK7, DST, DTL, DYNC1H1, ECHDC1, ECM1, ECT2, EDF1, EEF2, EFL1, EGLN3,
EHBP1, EIF3B, EIF3I, EIF5B, ELOVL6, ENPP3, ENSA, EPB41, EPB41L1, ESCO1, EVI5, EXO1, EXOC3L2, EZR, FAM178B, FAM184A, FAM222B, FANCI, FBXO17, FBXO9, FGGY, FHIT, FKBP5, FLNC, FLOT2,
FLT1, FN1, FNBP1, FNDC3B, FOXP1, FRMD3, FUS, GALM, GALNT10, GALNT2, GALNT6, GAPDH, GATA1, GCN1, GFOD1, GGT7, GIPC1, GLO1, GMPR, GMPS, GNAS, GNB1, GOLIM4, GPAT3, GPC5,
GRB10, GSE1, GTF2H1, GTF2IRD1, GYPE, H2AC6, H2BC8, HADHB, HBA2, HBE1, HBG1, HBG2, HBS1L, HCFC1, HDAC8, HECTD4, HELLS, HLA-E, HLTF, HMGXB4, HNRNPLL, HPRT1, HSPG2, HUWE1, IL1RAPL1,
INPP4A, INTS6, INVS, IQCB1, IQGAP1, IQGAP2, ITGA2B, ITGB3BP, ITPR1, ITPR2, JARID2, KAZN, KCNC3, KDM4C, KDM5B, KDM7A, KHSRP, KIAA0319L, KIF5A, KLHL29, KRT18, KRT8, LAPTM4B, LARP1, LIMS1,
LMNA, LMO2, LRRC61, LRRFIP1, LRRFIP2, LTBP1, LYPLAL1, MACC1, MAGI3, MAML2, MAML3, MAN1A1, MANBA, MAP1B, MAP4, MAP7, MAP7D1, MAPKAPK2, MARK3, MBNL1, MCM4, MECOM, MECR, MEIOB, MFGE8,
MGAT5, MICAL2, MINK1, MLLT10, MMP12, MOGAT3, MPG, MPZ, MRPS18B, MSH6, MXI1, MYH10, MYLIP, MYO1D, MYO3B, NABP1, NALF1, NAMPT, NAV1, NBAS, NCALD, NCAM2, NCAPD2, NCAPD3, NCAPG,
NCOA2, NDUFS1, NEBL, NECTIN2, NELFCD, NFATC2, NFE2, NFIA, NHSL3, NLRP1, NMU, NOSTRIN, NPL, NPRL3, NUDC, NUP42, NUP43, NUSAP1, OGDH, OPHN1, OSBPL6, OSBPL9, PARD3, PARD3B, PCNX4,
PDE4A, PGRMC2, PICALM, PIGB, PIK3CB, PITX1, PJA2, PKM, PKN1, PLD3, PLEKHH2, PNO1, PNPT1, POGZ, POTEF, PPARGC1B, PPM1E, PPP1R12A, PPP1R16B, PPT1, PRKCA, PRKCB, PRKCSH, PRKX, PRNP,
PROS1, PRPF38B, PRRC2B, PRRC2C, PTGES3, PTPRJ, QRSL1, RAB11FIP1, RABGAP1L, RACK1, RAD51B, RAI14, RAP1B, RAPGEF2, RARS1, RASAL2, RBFOX2, RBMX, RCOR1, REEP5, RELN, RERE, RFK, RHCE, RHD,
RILPL1, RNF10, RNF157, RNF168, RNF24, ROCK2, RPL32, RPL35, RPL37A, RPL4, RPL7A, RPS12, RPS29, RPS9, RTN3, RTN4, RUNX1, RYBP, SACK1D, SAMD4A, SANBR, SAPCD2, SARS2, SBF2, SCAMP2,
SCG3, SEC22A, SEC24D, SEPTIN11, SEPTIN6, SERBP1, SERP1, SERPINB9, SERPINE1, SERTAD2, SF3A3, SFI1, SFMBT2, SFTPA2, SHARPIN, SHISA5, SHROOM1, SIMC1, SIPA1L1, SIPA1L3, SKAP2, SLC10A7, SLC23A1, SLC25A37, SLC29A1,
SLCO2B1, SMC6, SND1, SNRPC, SNRPG, SNX10, SNX9, SORCS1, SPG7, SRBD1, SRGAP2, SRGAP2C, SRPK2, SRRT, SSB, SSH1, ST3GAL2, ST6GAL1, STAT3, STIL, STIM1, STK38, STON2, SUGCT, SYAP1,
TACC1, TAF1, TANGO2, TBC1D23, TBL1XR1, TET3, TEX15, TFRC, THRB, TIMP1, TMCO1, TMEM116, TMEM154, TMEM164, TMEM248, TMEM63A, TNFAIP8, TNFRSF1B, TNIK, TOP1, TOP2A, TOP6BL, TOR1AIP2, TOX4, TP53BP1,
TPI1, TPM3, TRIM28, TRIP4, TRIT1, TSPAN17, TSPAN5, TTC19, TTC28, TUBA1B, TUBA1C, TUSC3, TXNIP, UAP1, UBAC1, UBAP2, UBE2D3, UBE2E2, UBE3C, UGDH, UGGT2, USP12, USP48, USP54, UTRN,
UVRAG, VAV1, VHL, VIM, WDR59, WWOX, XPO6, XPR1, YWHAE, YWHAQ, ZCCHC7, ZDHHC18, ZFYVE9, ZMYM4, ZMYND8, ZNF106, ZNF385A, ZNF395, ZNF487, ZNF609, ZNF638, ZNF655, ZNRF3, ZSCAN5A

Down-regulated or lower (499):
ABHD18, ABI1, ABL1, ACACA, ACO2, ACSS2, ACYP2, ADAM10, ADAM17, ADAMTS3, ADGRV1, AFDN, AGAP1, AGO2, AGO3, AGPAT4, AIG1, AKAP11, AKAP9, AMBRA1, ANGPT1, ANK1, ANKRD11, ANKRD13C, ANKRD17,
ANO10, ANTXR2, AOPEP, ARB2A, ARHGAP18, ARHGAP24, ARID1B, ARID2, ARID4B, ARL15, ASH1L, ASPM, ASXL1, ATAD2B, ATF7IP2, ATG7, ATL2, ATP2A2, ATP6V0A1, ATRX, ATXN7L1, AVL9, AZIN1, BAZ1B, BAZ2A,
BAZ2B, BCAP29, BCAT1, BCL2L1, BDP1, BMPR2, BNIP3L, BPTF, BRAF, BZW2, CADM2, CANX, CAPZB, CBFA2T2, CBFA2T3, CBX5, CCAR1, CCDC47, CCT5, CD46, CD81, CDC27, CDC42BPA, CDK17, CDK8,
CDKAL1, CENPC, CENPE, CENPF, CENPP, CEP192, CEP350, CEP85L, CFH, CHD4, CHD9, CHORDC1, CLIC4, CLOCK, CLPTM1, CLSPN, CLTC, CMTM4, CNOT1, CNOT2, CNTNAP2, COMT, COPB1, COPB2, COPS2,
CREBBP, CRKL, CSDE1, CTNNA1, CTSC, CTSD, CUL3, CWF19L2, CYBA, DARS1, DCAKD, DDX6, DEAF1, DENND5A, DHX9, DIAPH1, DLGAP3, DNAJC11, DNAJC8, DNM2, DOCK11, DYNC2I1, DYRK1A, ECI1, ECPAS,
EEA1, EGLN1, EIF2S3, EIF3A, EIF4G2, ELOF1, ELOVL5, EML4, ENOX2, ESRRB, ESYT2, ETNK1, ETV6, EVL, EXT1, EYA3, F2RL3, FAF1, FAM13B, FAM193A, FANCD2, FARS2, FAT1, FBXL17, FBXL20,
FBXO11, FBXW7, FDFT1, FDPS, FER, FNIP2, GALNT5, GART, GATA2, GATAD2A, GBE1, GDNF, GEMIN5, GFM1, GLG1, GNAQ, GNPDA1, GOLGA4, GOLGB1, GOSR1, GPATCH4, GPATCH8, GPBP1, GPBP1L1, GPHN,
GRAMD1A, GSK3B, GTF2I, GTF3C2, GULP1, GYS1, H3-3B, HDLBP, HECTD1, HERC1, HIPK3, HIRA, HMGCS1, HNRNPD, HP1BP3, HPCAL1, HSPA5, HSPA8, IARS1, ICE2, IGF2BP2, IGF2BP3, IMMP2L, INO80, INO80D,
INPP5B, INTS6L, INTS7, IPO7, IPO9, ITFG1, ITGB1, IWS1, JMJD1C, KANSL1, KATNBL1, KDM1A, KDM2A, KDM3B, KDM4B, KDM5A, KDM6A, KHDRBS1, KIF2C, KLHDC10, KMT2C, KMT5B, KRIT1, LDLR, LEPROT,
LIN28B, LIN52, LIN9, LMBR1, LONP2, LRCH3, LRIF1, LRP8, LRRC8B, LUC7L, LUZP1, MACF1, MAPK6, MAPKAP1, MAPKBP1, MAU2, MBD5, MBNL2, MBTD1, MCAM, MCM9, MCPH1, MEAF6, MED13L, MED27,
MEF2C, MEIS2, METTL8, MIB1, MKLN1, MLEC, MMAB, MOB1B, MTPN, MUSK, MYO18A, MYO19, MYO9A, MYO9B, MZT2A, NAA15, NAA25, NCKAP1, NCOA3, NCOR1, NEMF, NFAT5, NFATC2IP, NFATC3, NFYC,
NKTR, NLK, NOC2L, NOL4L, NPAT, NPLOC4, NR2F2, NRDC, NRF1, NSRP1, NSUN4, NUCKS1, NUDT5, NUP107, NUP133, NUP205, NUP210, NUP214, OGT, P2RX1, P4HA1, PANK3, PAXBP1, PAXIP1, PBRM1,
PCDH9, PCM1, PCNT, PCSK7, PDIA3, PHACTR4, PHF12, PHKB, PHTF1, PI4KA, PIK3C2A, PKIB, PLCL1, PLEKHA5, PMEPA1, POU2F1, PPA2, PPIG, PPIL2, PPIP5K2, PPM1F, PPP2R5A, PPP6R3, PRKAR1B, PRKAR2B,
PRKDC, PRR14L, PSMB2, PSMD5, PTCD3, PTPN7, PTPRB, PTPRC, PUM1, PUM2, PUS7, R3HDM1, RAB1A, RAB27B, RAB2A, RAB7A, RAPGEF1, RBBP6, RBBP7, RBM26, RBM39, RBM4, RC3H1, RCC2, REEP3,
REV3L, RHOBTB3, RNGTT, RPL15, RPL19, RPL23A, RPL27A, RPL7L1, RPRD2, RPS18, RPS19, RPS2, RPS5, RSL24D1, RSRC1, RSRP1, SAMSN1, SATB2, SBNO1, SCAI, SCD, SCFD2, SCN9A, SCYL2, SECISBP2L,
SERINC5, SETD2, SETD5, SF3B1, SFSWAP, SGMS1, SLAIN2, SLC16A1, SLC20A2, SLC25A21, SLC25A25, SLC2A3, SLC6A6, SLC7A11, SLTM, SMARCA4, SMARCC1, SMYD3, SNX5, SPAG9, SPTBN1, SREBF2, SRFBP1, SRP72, SRRM2,
SSBP2, SSBP3, ST3GAL3, ST8SIA6, STAG2, STAT5A, STK24, STK40, STRBP, STX12, SUPT3H, SUPT6H, TAF15, TAF3, TAF8, TAOK3, TASOR2, TBC1D14, TBC1D5, TBCE, TCF12, TESK2, TFPI, TGFB1, TGOLN2,
THRAP3, TIAM2, TLK2, TMBIM6, TMEM39B, TMEM41B, TMEM87A, TMOD3, TNKS, TNPO2, TNPO3, TNRC18, TNRC6A, TNRC6B, TPM4, TPR, TPST2, TRAPPC10, TRPC4AP, TSEN2, TTC17, TTC7B, TTF2, TTLL10, UBAC2,
UBE2B, UBE2D2, UBE2K, UBE2O, UBE4B, UBP1, UBR4, URB1, USP32, USP34, USP49, USP8, VAPA, VMP1, VPS13B, VPS13C, VPS45, VWDE, WAC, WARS1, WDR20, WDR4, WDR45B, WNK1, WSB1,
XKR3, XPO4, XRN1, YARS1, YES1, YME1L1, ZBTB11, ZBTB35, ZBTB44, ZC3H13, ZC3H18, ZEB2, ZFPM2, ZKSCAN1, ZNF148, ZNF280B, ZNF292, ZNF318, ZNF644, ZNF800, ZNF804A, ZRANB2, ZZEF1, ZZZ3
